# MW-RAS14

Organism: Homo sapiens
Source: Enrichr library LINCS L1000 Chem Pert Consensus Sigs
Set type: genes differentially expressed after treatment with a drug or compound
Resource: https://maayanlab.cloud/sigcom-lincs/#/Download

Up-regulated or higher (246):
PNMA8A, AKAP11, PRAME, USP46, CD79A, HMGA1, WIF1, C2CD5, TDRD3, KRT14, MAGEA3, AQP3, IRS1, PDE2A, G0S2, HSD11B2, PHLDA1, HPGD, BRCA1, GABRP, DSC3, EAPP, KRT19, HOXC6, TAPBP,
IL2RG, DNAJC6, TFAP2C, RASA4, AGO2, UBA1, CX3CL1, TNC, PTEN, MAGEA12, SLC20A1, HSPH1, MMP3, CD72, DSG3, PALLD, IGFBP4, CASP2, NPY1R, SLC39A4, ACOT7, PAPSS2, MAGEA6, CXCL14, ACKR1,
NOTCH1, TRIM29, PFKL, P2RX5, PCOLCE, ZC3H13, ADGRE5, RHCG, VSNL1, SPRR3, ALDH5A1, PNMA1, SCD, ESR1, STT3A, IL17RB, CFD, HCK, R3HDM4, CYP1B1, FANCI, OLFML3, COG7, GPM6B, FLNA,
MRTFB, RNF144A, HOXD10, PLTP, RBM26, CTSK, ZC3HAV1, TRIB2, TSPAN4, CRABP2, RELB, PTN, EMILIN1, EHD3, PTH1R, EHBP1L1, SHCBP1, TNFRSF25, RASL11B, CXCL13, ZFP36L2, NELL2, RBBP8, EIF2S3, EIF5A,
COL6A2, SEMA5A, COL5A2, UMOD, ADIRF, RASIP1, SYT1, DUSP5, PLAU, SERPINA5, CYTL1, SIRT3, CCL19, CDC25A, ARFGEF1, S100A14, AOC1, SAMD4A, SIGLEC1, PDGFC, SATB2, DHRS11, CA10, DLG5, KPNA2,
PRKDC, ANXA1, LDB2, CCL18, CTSW, CTNND1, PIP5K1B, CHPT1, IL27RA, SERPINF1, VCL, SCUBE2, OLFM4, HEPH, NUP85, MYH10, MOK, ITM2C, CXCL12, AREL1, FRZB, TSPAN13, AHCY, CASP10, SFRP1,
DKK1, LAP3, COCH, PLXNA1, CD96, GRB7, DEFB1, SMC1A, NFATC3, KMT2A, MRC2, S100A2, CCNF, FBXO11, ARL6IP1, NKAPD1, KRT5, CPVL, AP2A2, STAB1, THBS1, E2F3, UBE2M, PRKD2, IPO13,
CHN1, RAMP1, HSPA2, MRPS16, TDP2, SPIB, ALDOB, SDC3, MYLK, WT1, PRPS2, PRKCA, MMP11, JPT1, GREB1, MAMLD1, DLD, IL1RAP, PTOV1, LAMB1, CELSR2, KRT15, NPM3, KRT17, ECM1,
NUTF2, NTRK2, APOE, SERPINA1, ZNF165, TRAF3, PLK1, PILRB, MCOLN1, GNAS, CDC25B, S100A6, CCL13, AKAP7, PDCD4, CCN2, RHOF, HERC5, GRWD1, NT5E, KRR1, PRRC2A, KRT13, CSRP2, HOXC10,
OLFM1, GOLGA8A, PTPRCAP, LGALS3BP, SLC35E2B, DAXX, DPY19L1, HOXD11, AREG, MMP9, PTGDS, SMARCA2, SPINT2, BCL7A, AMIGO2, COL6A1, JAG1, PSD3, DGAT1, SLIRP, UCP2

Down-regulated or lower (249):
PTPRN2 STMN2 PADI2 ADAM28 ARHGDIB REEP1 TNIK LTF RBPMS TLR4 PGC PLN SNX7 KAZN SAMSN1 KDM3A APBB2 NEK7 KRT10 HBD CGA PAIP2B GSTT1 GATA6 GLIPR1
UCHL1 PRKCH AK4 DUSP1 TIMM9 SLC7A11 PLCB4 DAPK1 FBN1 CAVIN2 ACKR3 SLC38A1 FAR2 CREB1 EPHB2 HSPA14 MANSC1 TNNC1 TSPAN1 LYPLA1 ZNF43 ALOX5AP SOX11 ABCC4 SINHCAF
ZNF91 MBP SH3BP4 NREP TRIM22 CDC50A TNFAIP3 ACYP2 SIX2 ADAMTS1 DDX47 AKR1C2 ENO1 PDLIM3 MMP7 EIF1AY BEX1 LDB3 ALDH2 PLA2G2A TPK1 MED21 EPN2 EXPH5 CFB
RPS4Y1 SLC12A8 SLC4A4 PCNA RCAN2 SFTPA2 SRD5A1 DACH1 TTN DPYSL3 VEGFC ZBTB38 EREG TNFAIP6 GALNT7 IFI44L SULF1 STK38L ALDH3A1 SELENBP1 CPD GPATCH8 KDM5D SLC34A2 CRIP2
ABLIM1 ALDH1A1 PLXNA2 SLC15A2 SETBP1 GAL TOX3 RPS5 IMPA2 SERPINB2 GOLT1B PGK1 LDOC1 AUTS2 BSPRY POSTN GPC4 CAPN2 SFTPC GCLM ANAPC13 PEA15 MYBPC2 PPP1R3C PKP2
RGS5 CCNB1IP1 TARBP1 KIF5B SLN SCGB2A1 GATM IFNGR1 ATN1 CNTNAP2 ARG1 ITGBL1 ABCA8 HBB RGS1 AZGP1 ST6GALNAC2 SOSTDC1 GLO1 CA2 AGR2 TMC5 AKR1C3 BIN1 SFTPB
SPAG16 S100A12 FRY DHDDS CHI3L1 CLEC7A BMI1 ALDH3A2 COL9A2 CX3CR1 THBS2 LGR5 PTGIS COMMD3 RET MAP3K8 PNMA2 ANOS1 DSC1 MBOAT2 LAMA4 NUPR1 TGFBR2 BTG2 PLBD1
SPON1 PHYH CALCA EFEMP1 APMAP PLAGL1 HOPX CACNA2D2 FOLR1 MNDA PLPP2 AGT CFH PPP1R13B TSPAN12 CD200 TMEM47 SLC38A2 LRRC17 C4BPA TMOD1 CD300A PAX6 HOXB2 PHACTR2
IL6ST EIF2AK3 AK1 AKR1C1 CRLF1 ATP10D SCG5 PLIN2 DNAJA3 CITED2 HP YME1L1 ZBTB20 WFDC2 HSPA6 PDGFD TMSB15A KCNK1 KLHL41 CYB5A CD164 LMO2 MN1 ALPK3 LIMCH1
LMO3 PLOD2 SH3BGRL ELOVL5 SF3B5 LCN2 SYT11 GASK1B SNRPB ZIC1 OVGP1 MAP7 HDGFL3 ASCL1 KLF9 MB RCBTB2 CDS1 SEL1L3 CASP1 MYL1 TSPAN8 MAP3K7CL ADAM9
